Organism: Homo sapiens
Source: Enrichr library LINCS L1000 Chem Pert
Set type: genes differentially expressed after treatment with a drug or compound
Resource: https://clue.io/

Up-regulated or higher (33):
- ADA (adenosine deaminase)
- ADRA1A (adrenoceptor alpha 1A)
- AGO2 (argonaute RISC catalytic component 2)
- ARL4A (ARF like GTPase 4A)
- BBIP1 (BBSome interacting protein 1)
- CARMIL1 (capping protein regulator and myosin 1 linker 1)
- CD44 (CD44 molecule (IN blood group))
- CNOT3 (CCR4-NOT transcription complex subunit 3)
- CNOT8 (CCR4-NOT transcription complex subunit 8)
- CYP1A2 (cytochrome P450 family 1 subfamily A member 2)
- CYP2A6 (cytochrome P450 family 2 subfamily A member 6)
- DCAF11 (DDB1 and CUL4 associated factor 11)
- DRD1 (dopamine receptor D1)
- EPB41L3 (erythrocyte membrane protein band 4.1 like 3)
- ETF1 (eukaryotic translation termination factor 1)
- HSPG2 (heparan sulfate proteoglycan 2)
- HTR2C (5-hydroxytryptamine receptor 2C)
- HTR3A (5-hydroxytryptamine receptor 3A)
- IER3IP1 (immediate early response 3 interacting protein 1)
- IFI44L (interferon induced protein 44 like)
- IFNW1 (interferon omega 1)
- IL16 (interleukin 16)
- ITGA2B (integrin subunit alpha 2b)
- ITGB4 (integrin subunit beta 4)
- KIR3DL1 (killer cell immunoglobulin like receptor, three Ig domains and long cytoplasmic tail 1)
- LHCGR (luteinizing hormone/choriogonadotropin receptor)
- MFNG (MFNG O-fucosylpeptide 3-beta-N-acetylglucosaminyltransferase)
- NR0B2 (nuclear receptor subfamily 0 group B member 2)
- NR4A3 (nuclear receptor subfamily 4 group A member 3)
- RENBP (renin binding protein)
- TM4SF1 (transmembrane 4 L six family member 1)
- UTP14A (UTP14A small subunit processome component)
- WASHC3 (WASH complex subunit 3)

Down-regulated or lower (29):
ABCB6, ALOX12, ARID3B, ASIC2, CASP3, CCDC40, CELF2, CHIC2, CHRNG, DHRS2, DMAC2L, EGFR, EPHA3, HHLA1, HS3ST1, HSD17B11, JADE2, JMJD6, KLHL21, LPGAT1, LYRM1, PPIL2, PSMC6, PTK2B, RFX5,
SESN1, SGCB, SMIM2, ZNF586

Gene set: CPC009 A375 6H-BRD-K83670234-10.0
